Set: CPC014 PC3 24H-hy-10044-10.0
Species: Homo sapiens
Database: Enrichr library LINCS L1000 Chem Pert
Set type: genes differentially expressed after treatment with a drug or compound
Resource: https://clue.io/

Up-regulated or higher (76):
SMC1A, H2BC8, POU5F1P4, AP1S1, GAPDH, FUS, CLEC1B, CAPRIN1, TNFAIP8, COMMD4, ALG8, ACTL7A, ETV2, CRIM1, PPFIBP1, HSPA1L, BHLHE40, TAF1D, GRM4, AOX1, FUBP1, IGF2BP2, DNAJC6, ATP2B3, STK10,
ALDOA, PRG4, APOE, PTGDR, NR0B2, ABCC8, ATF4, KCNN4, CTRB2, PTPRO, KIF2C, CTAGE11P, ELP4, LMO4, DCAF6, ENTREP3, JPT2, FRS2, HERC5, RFC5, DTX2, ANGEL2, BET1, TBC1D1, PRR14,
CTNNAL1, IFNGR1, IDUA, GRIK1, CEBPD, ALDH9A1, ZWILCH, CLEC16A, PLPBP, CDC14A, LEPR, MAB21L1, PRCP, AK2, RELB, TALDO1, ZWINT, DUSP22, TANC2, SKP1, CLASP2, APEH, JAG2, CSF3R, ACACA,
KDM4A

Down-regulated or lower (85):
- ABHD11 (abhydrolase domain containing 11)
- ACTB (actin beta)
- ACTR5 (actin related protein 5)
- ADAM3A (ADAM metallopeptidase domain 3A (pseudogene))
- ADGRB3 (adhesion G protein-coupled receptor B3)
- ALAD (aminolevulinate dehydratase)
- ALOX12B (arachidonate 12-lipoxygenase, 12R type)
- AMH (anti-Mullerian hormone)
- ANKHD1 (ankyrin repeat and KH domain containing 1)
- ANKLE2 (ankyrin repeat and LEM domain containing 2)
- ANXA2 (annexin A2)
- APC2 (APC regulator of Wnt signaling pathway 2)
- ARF1 (ARF GTPase 1)
- ARIH2 (ariadne RBR E3 ubiquitin protein ligase 2)
- ARL1 (ARF like GTPase 1)
- ASB1 (ankyrin repeat and SOCS box containing 1)
- ASB4 (ankyrin repeat and SOCS box containing 4)
- ATP6V1D (ATPase H+ transporting V1 subunit D)
- AURKA (aurora kinase A)
- BBS4 (Bardet-Biedl syndrome 4)
- BCL2L1 (BCL2 like 1)
- BCL6 (BCL6 transcription repressor)
- BCLAF1 (BCL2 associated transcription factor 1)
- BMP1 (bone morphogenetic protein 1)
- C14orf93 (chromosome 14 open reading frame 93)
- C2CD2 (C2 calcium dependent domain containing 2)
- CANT1 (calcium activated nucleotidase 1)
- CAT (catalase)
- CCL18 (C-C motif chemokine ligand 18)
- CD86 (CD86 molecule)
- CDC16 (cell division cycle 16)
- CDKL5 (cyclin dependent kinase like 5)
- CES3 (carboxylesterase 3)
- CFLAR (CASP8 and FADD like apoptosis regulator)
- CHMP6 (charged multivesicular body protein 6)
- CLSTN1 (calsyntenin 1)
- CLTA (clathrin light chain A)
- CNIH1 (cornichon family member 1)
- CR2 (complement C3d receptor 2)
- CSH1 (chorionic somatomammotropin hormone 1)
- CYP2D6 (cytochrome P450 family 2 subfamily D member 6 (gene/pseudogene))
- DEGS1 (delta 4-desaturase, sphingolipid 1)
- DEPDC5 (DEP domain containing 5, GATOR1 subcomplex subunit)
- DNAJC4 (DnaJ heat shock protein family (Hsp40) member C4)
- DRAM1 (DNA damage regulated autophagy modulator 1)
- DSCC1 (DNA replication and sister chromatid cohesion 1)
- DUSP3 (dual specificity phosphatase 3)
- EED (embryonic ectoderm development)
- EIF3H (eukaryotic translation initiation factor 3 subunit H)
- ELAVL4 (ELAV like RNA binding protein 4)
- ELF5 (E74 like ETS transcription factor 5)
- EPS8L2 (EPS8 signaling adaptor L2)
- ESRRA (estrogen related receptor alpha)
- ESS2 (ess-2 spliceosome associated protein)
- ETS2 (ETS proto-oncogene 2, transcription factor)
- FERMT2 (FERM domain containing kindlin 2)
- FOLH1 (folate hydrolase 1)
- GABRG2 (gamma-aminobutyric acid type A receptor subunit gamma2)
- GFI1B (growth factor independent 1B transcriptional repressor)
- GGTLC2 (gamma-glutamyltransferase light chain 2)
- GNB5 (G protein subunit beta 5)
- GNPDA1 (glucosamine-6-phosphate deaminase 1)
- GPX7 (glutathione peroxidase 7)
- GRK3 (G protein-coupled receptor kinase 3)
- GRN (granulin precursor)
- GUCY1A2 (guanylate cyclase 1 soluble subunit alpha 2)
- H2AC8 (H2A clustered histone 8)
- HROB (homologous recombination factor with OB-fold)
- JMJD6 (jumonji domain containing 6, arginine demethylase and lysine hydroxylase)
- KIFBP (kinesin family binding protein)
- LAGE3 (L antigen family member 3)
- LPGAT1 (lysophosphatidylglycerol acyltransferase 1)
- LYRM1 (LYR motif containing 1)
- MYL9 (myosin light chain 9)
- OXCT1 (3-oxoacid CoA-transferase 1)
- PSME2 (proteasome activator subunit 2)
- PTK2 (protein tyrosine kinase 2)
- PTPRC (protein tyrosine phosphatase receptor type C)
- RPN1 (ribophorin I)
- SACK1E (scaffolding CK1 anchoring protein E)
- SNCA (synuclein alpha)
- SPX (spexin hormone)
- STAT5B (signal transducer and activator of transcription 5B)
- TIMM17B (translocase of inner mitochondrial membrane 17B)
- ZC2HC1C (zinc finger C2HC-type containing 1C)
